Medroxyprogesterone acetate_COLO 205
Homo sapiens, Harmonizome dataset Tahoe Therapeutics Tahoe 100M Perturbation Atlas

Medroxyprogesterone acetate perturbation in COLO 205 cell line (Tahoe Therapeutics)

Set type: drug perturbation
Association: gene-drug perturbation associations by differential expression of gene following drug perturbation
Measurement: gene expression by RNA-seq

Increased expression (100):
- MACC1 (MET transcriptional regulator MACC1)
- B4GALT5 (beta-1,4-galactosyltransferase 5)
- SNTB1 (syntrophin beta 1)
- ELF3 (E74 like ETS transcription factor 3)
- CCNL1 (cyclin L1)
- PTBP3 (polypyrimidine tract binding protein 3)
- MUC13 (mucin 13, cell surface associated)
- CD68 (CD68 molecule)
- SPTBN1 (spectrin beta, non-erythrocytic 1)
- RNF43 (ring finger protein 43)
- ATP10B (ATPase phospholipid transporting 10B (putative))
- LRCH1 (leucine rich repeats and calponin homology domain containing 1)
- MYO1E (myosin IE)
- RUNX1 (RUNX family transcription factor 1)
- FTH1 (ferritin heavy chain 1)
- STK24 (serine/threonine kinase 24)
- MGAT5 (alpha-1,6-mannosylglycoprotein 6-beta-N-acetylglucosaminyltransferase)
- TMEM62 (transmembrane protein 62)
- ATP11A (ATPase phospholipid transporting 11A)
- ABCA1 (ATP binding cassette subfamily A member 1)
- ZNRF3 (zinc and ring finger 3)
- ARGLU1 (arginine and glutamate rich 1)
- IL20RA (interleukin 20 receptor subunit alpha)
- TBL1XR1 (TBL1X/Y related 1)
- PAN3 (poly(A) specific ribonuclease subunit PAN3)
- GPCPD1 (glycerophosphocholine phosphodiesterase 1)
- MAN1A1 (mannosidase alpha class 1A member 1)
- MAP3K5 (mitogen-activated protein kinase kinase kinase 5)
- AOPEP (aminopeptidase O (putative))
- LCN2 (lipocalin 2)
- LMTK2 (lemur tail kinase 2)
- MYH9 (myosin heavy chain 9)
- UBAC2 (UBA domain containing 2)
- SIPA1L2 (signal induced proliferation associated 1 like 2)
- RALGAPA2 (Ral GTPase activating protein catalytic subunit alpha 2)
- NRIP1 (nuclear receptor interacting protein 1)
- SPRED1 (sprouty related EVH1 domain containing 1)
- PLCB1 (phospholipase C beta 1)
- PHLDA1 (pleckstrin homology like domain family A member 1)
- RNF149 (ring finger protein 149)
- YAP1 (Yes1 associated transcriptional regulator)
- TRIO (trio Rho guanine nucleotide exchange factor)
- TJP2 (tight junction protein 2)
- BCL2L1 (BCL2 like 1)
- OCLN (occludin)
- SLC12A2 (solute carrier family 12 member 2)
- SPRED2 (sprouty related EVH1 domain containing 2)
- BICRAL (BICRA like chromatin remodeling complex associated protein)
- ABHD2 (abhydrolase domain containing 2, acylglycerol lipase)
- ABCA5 (ATP binding cassette subfamily A member 5)
- UTY (ubiquitously transcribed tetratricopeptide repeat containing, Y-linked)
- CREB3L2 (cAMP responsive element binding protein 3 like 2)
- PRSS3 (serine protease 3)
- AFF1 (ALF transcription elongation factor 1)
- ATP9A (ATPase phospholipid transporting 9A)
- PDZD8 (PDZ domain containing 8)
- NCOR2 (nuclear receptor corepressor 2)
- SREBF2 (sterol regulatory element binding transcription factor 2)
- NAMPT (nicotinamide phosphoribosyltransferase)
- CPEB4 (cytoplasmic polyadenylation element binding protein 4)
- DNM2 (dynamin 2)
- ST14 (ST14 transmembrane serine protease matriptase)
- SMURF1 (SMAD specific E3 ubiquitin protein ligase 1)
- BMP4 (bone morphogenetic protein 4)
- ANXA3 (annexin A3)
- SPATA13 (spermatogenesis associated 13)
- CMPK1 (cytidine/uridine monophosphate kinase 1)
- MEIS2 (Meis homeobox 2)
- UBR2 (ubiquitin protein ligase E3 component n-recognin 2)
- TMC5 (transmembrane channel like 5)
- CHST11 (carbohydrate sulfotransferase 11)
- DUSP16 (dual specificity phosphatase 16)
- MAL2 (mal, T cell differentiation protein 2)
- ETNK1 (ethanolamine kinase 1)
- PGK1 (phosphoglycerate kinase 1)
- RASSF6 (Ras association domain family member 6)
- DAB2 (DAB adaptor protein 2)
- PTEN (phosphatase and tensin homolog)
- RHPN2 (rhophilin Rho GTPase binding protein 2)
- LRP5 (LDL receptor related protein 5)
- CLYBL (citramalyl-CoA lyase)
- EPHB2 (EPH receptor B2)
- ARID1A (AT-rich interaction domain 1A)
- GPX2 (glutathione peroxidase 2)
- RBM47 (RNA binding motif protein 47)
- SAMD12 (sterile alpha motif domain containing 12)
- PUM2 (pumilio RNA binding family member 2)
- ARHGEF10L (Rho guanine nucleotide exchange factor 10 like)
- ERBB3 (erb-b2 receptor tyrosine kinase 3)
- TOB1 (transducer of ERBB2, 1)
- KLF3 (KLF transcription factor 3)
- TMPRSS4 (transmembrane serine protease 4)
- MAP2K6 (mitogen-activated protein kinase kinase 6)
- NPAS2 (neuronal PAS domain protein 2)
- TMEM51 (transmembrane protein 51)
- TBCC (tubulin folding cofactor C)
- RBM33 (RNA binding motif protein 33)
- RERE (arginine-glutamic acid dipeptide repeats)
- YBX3 (Y-box binding protein 3)
- MYO10 (myosin X)

Decreased expression (100):
- TPT1 (tumor protein, translationally-controlled 1)
- INTS6 (integrator complex subunit 6)
- STAT1 (signal transducer and activator of transcription 1)
- EPSTI1 (epithelial stromal interaction 1)
- PTMA (prothymosin alpha)
- RNF213 (ring finger protein 213)
- PARP14 (poly(ADP-ribose) polymerase family member 14)
- SP100 (SP100 nuclear body protein)
- HSPA5 (heat shock protein family A (Hsp70) member 5)
- B2M (beta-2-microglobulin)
- LYZ (lysozyme)
- ANXA2 (annexin A2)
- RIGI (RNA sensor RIG-I)
- LMO7 (LIM domain 7)
- PLSCR2 (phospholipid scramblase 2)
- CYP3A5 (cytochrome P450 family 3 subfamily A member 5)
- DNAJC15 (DnaJ heat shock protein family (Hsp40) member C15)
- ZSWIM6 (zinc finger SWIM-type containing 6)
- AREG (amphiregulin)
- HSP90B1 (heat shock protein 90 beta family member 1)
- MX1 (MX dynamin like GTPase 1)
- SYNE2 (spectrin repeat containing nuclear envelope protein 2)
- GOLGB1 (golgin B1)
- IFIT3 (interferon induced protein with tetratricopeptide repeats 3)
- NPSR1 (neuropeptide S receptor 1)
- HCN1 (hyperpolarization activated cyclic nucleotide gated potassium channel 1)
- PERP (p53 apoptosis effector related to PMP22)
- TM4SF19 (transmembrane 4 L six family member 19)
- SQSTM1 (sequestosome 1)
- DDX60 (DExD/H-box helicase 60)
- RSAD2 (radical S-adenosyl methionine domain containing 2)
- XAF1 (XIAP associated factor 1)
- ATP1B1 (ATPase Na+/K+ transporting subunit beta 1)
- HLA-B (major histocompatibility complex, class I, B)
- DNAJC3 (DnaJ heat shock protein family (Hsp40) member C3)
- MX2 (MX dynamin like GTPase 2)
- PLA2G2A (phospholipase A2 group IIA)
- CTNNA1 (catenin alpha 1)
- ACTG1 (actin gamma 1)
- TMSB10 (thymosin beta 10)
- IFI6 (interferon alpha inducible protein 6)
- IFIT2 (interferon induced protein with tetratricopeptide repeats 2)
- EGR1 (early growth response 1)
- MCL1 (MCL1 apoptosis regulator, BCL2 family member)
- IGFBP3 (insulin like growth factor binding protein 3)
- ASPH (aspartate beta-hydroxylase)
- EIF2AK2 (eukaryotic translation initiation factor 2 alpha kinase 2)
- RAB7A (RAB7A, member RAS oncogene family)
- CANX (calnexin)
- GMDS (GDP-mannose 4,6-dehydratase)
- ERN1 (endoplasmic reticulum to nucleus signaling 1)
- EZR (ezrin)
- EIF1 (eukaryotic translation initiation factor 1)
- NT5C3A (5'-nucleotidase, cytosolic IIIA)
- DDX60L (DExD/H-box 60 like)
- S100A10 (S100 calcium binding protein A10)
- ENO1 (enolase 1)
- IFIH1 (interferon induced with helicase C domain 1)
- PMP22 (peripheral myelin protein 22)
- HSP90AA1 (heat shock protein 90 alpha family class A member 1)
- IER3 (immediate early response 3)
- SETX (senataxin)
- SDC4 (syndecan 4)
- LAP3 (leucine aminopeptidase 3)
- FTL (ferritin light chain)
- RPL34 (ribosomal protein L34)
- SEC31A (SEC31 homolog A, COPII component)
- RPS24 (ribosomal protein S24)
- APOL1 (apolipoprotein L1)
- GAPDH (glyceraldehyde-3-phosphate dehydrogenase)
- SLC38A1 (solute carrier family 38 member 1)
- PLSCR1 (phospholipid scramblase 1)
- HLA-C (major histocompatibility complex, class I, C)
- AHNAK (AHNAK nucleoprotein)
- MAML2 (mastermind like transcriptional coactivator 2)
- OAS2 (2'-5'-oligoadenylate synthetase 2)
- RABGEF1 (RAB guanine nucleotide exchange factor 1)
- YWHAB (tyrosine 3-monooxygenase/tryptophan 5-monooxygenase activation protein beta)
- SAMD9 (sterile alpha motif domain containing 9)
- ZC3HAV1 (zinc finger CCCH-type containing, antiviral 1)
- RPS6 (ribosomal protein S6)
- FBXO39 (F-box protein 39)
- NABP1 (nucleic acid binding protein 1)
- ABLIM1 (actin binding LIM protein 1)
- RRBP1 (ribosome binding protein 1)
- HDLBP (high density lipoprotein binding protein)
- IFI27 (interferon alpha inducible protein 27)
- LAMA4 (laminin subunit alpha 4)
- HLA-E (major histocompatibility complex, class I, E)
- IRF1 (interferon regulatory factor 1)
- MCTP1 (multiple C2 and transmembrane domain containing 1)
- RPL35A (ribosomal protein L35a)
- RPL7L1 (ribosomal protein L7 like 1)
- POU2F2 (POU class 2 homeobox 2)
- TM4SF1 (transmembrane 4 L six family member 1)
- ARL6IP1 (ARL6 interacting reticulophagy regulator 1)
- HNRNPA2B1 (heterogeneous nuclear ribonucleoprotein A2/B1)
- FNDC3B (fibronectin type III domain containing 3B)
- UBC (ubiquitin C)
- HM13 (histocompatibility minor 13)
